Organism: Homo sapiens
Source: Enrichr library LINCS L1000 Chem Pert
Set type: genes differentially expressed after treatment with a drug or compound
Resource: https://clue.io/

Up-regulated or higher (50):
- ADH5 (alcohol dehydrogenase 5 (class III), chi polypeptide)
- ADRA1A (adrenoceptor alpha 1A)
- AMACR (alpha-methylacyl-CoA racemase)
- AP2S1 (adaptor related protein complex 2 subunit sigma 1)
- APOE (apolipoprotein E)
- ARHGAP12 (Rho GTPase activating protein 12)
- ASRGL1 (asparaginase and isoaspartyl peptidase 1)
- BSPRY (B-box and SPRY domain containing)
- C5 (complement C5)
- CCL25 (C-C motif chemokine ligand 25)
- CCND1 (cyclin D1)
- CNTN1 (contactin 1)
- CTBP2 (C-terminal binding protein 2)
- CTF1 (cardiotrophin 1)
- DGCR11 (DiGeorge syndrome critical region gene 11)
- DICER1 (dicer 1, ribonuclease III)
- DTL (denticleless E3 ubiquitin protein ligase adapter)
- EDA (ectodysplasin A)
- ENTREP3 (endosomal transmembrane epsin interactor 3)
- ERBIN (erbb2 interacting protein)
- ERLIN1 (ER lipid raft associated 1)
- FAM131B (family with sequence similarity 131 member B)
- FAM234B (family with sequence similarity 234 member B)
- FERRY3 (FERRY endosomal RAB5 effector complex subunit 3)
- FN1 (fibronectin 1)
- GAPDH (glyceraldehyde-3-phosphate dehydrogenase)
- GRIK1 (glutamate ionotropic receptor kainate type subunit 1)
- GYS1 (glycogen synthase 1)
- HNF4G (hepatocyte nuclear factor 4 gamma)
- HOMER2 (homer scaffold protein 2)
- HSD17B11 (hydroxysteroid 17-beta dehydrogenase 11)
- HSP90B1 (heat shock protein 90 beta family member 1)
- HSPH1 (heat shock protein family H (Hsp110) member 1)
- IGHM (immunoglobulin heavy constant mu)
- IMPG1 (interphotoreceptor matrix proteoglycan 1)
- ITGB5 (integrin subunit beta 5)
- LOX (lysyl oxidase)
- MAIP1 (matrix AAA peptidase interacting protein 1)
- MELK (maternal embryonic leucine zipper kinase)
- MNAT1 (MNAT1 component of CDK activating kinase)
- NR0B1 (nuclear receptor subfamily 0 group B member 1)
- NR0B2 (nuclear receptor subfamily 0 group B member 2)
- NREP (neuronal regeneration related protein)
- PTK2B (protein tyrosine kinase 2 beta)
- PTPN21 (protein tyrosine phosphatase non-receptor type 21)
- RITA1 (RBPJ interacting and tubulin associated 1)
- SYTL2 (synaptotagmin like 2)
- UBE2C (ubiquitin conjugating enzyme E2 C)
- UBQLN2 (ubiquilin 2)
- ZNF586 (zinc finger protein 586)

Down-regulated or lower (32):
ACSBG1 AGPAT1 AICDA AKT1 ALOX5AP AMDHD2 ANGEL2 APPBP2 ARHGEF17 ARL4D ASAP2 ATP2B1 BAD CARMIL1 CDKN2D CPNE3 EYA2 FAM149B1 FAM53B GOLGA2 GP2 H2BC8 HCN2 HLA-DMA HROB
LINC01565 MTERF3 NPRL2 PGM1 POP4 RPN1 SKIC2

Set: CPC020 A375 6H-BRD-K50234570-10.0
